Gene set: DC-50-QD52_0.01uM
Species: Homo sapiens
Database: Harmonizome dataset NIBR DRUG-seq U2OS MoA Box Gene Expression Profiles
Description: Dose=0.01uM, Cts-1027, MMP-14 (Membrane-Type Matrix Metalloproteinase 1) Inhibitors;MMP-12 (Macrophage Elastase) Inhibitors;MMP-13 (Collagenase 3) Inhibitors;MMP-9 (Gelatinase B) Inhibitors;MMP-3 (Stromelysin 1) Inhibitors;MMP-8 (Neutrophil Collagenase) Inhibitors;MMP-2 (Gelatinase A) Inhibitors targeting MMP14, MMP11, MMP15, MMP16, MMP17, MMP19, MMP23A, MMP20, MMP27, MMP28, MMP21 (Novartis, 3342298)
Link: https://pubchem.ncbi.nlm.nih.gov/compound/3342298
Set type: drug perturbation
Association: gene-drug perturbation associations by differential expression of gene following drug perturbation
Measurement: gene expression by RNA-seq

Increased expression (5):
MMP28, NDUFA11, RPS15, BLVRB, KPNA5

Decreased expression (11):
HNRNPD, POLR1B, KDM4B, GRPEL1, SND1, ATP6AP1, RAB5IF, DHRS2, PITPNA, COPA, USF2
